Set: DDAH2
Species: Homo sapiens
Database: Harmonizome dataset LINCS L1000 CMAP CRISPR Knockout Consensus Signatures
Description: dimethylarginine dimethylaminohydrolase 2. This gene encodes a dimethylarginine dimethylaminohydrolase. The encoded enzyme functions in nitric oxide generation by regulating the cellular concentrations of methylarginines, which in turn inhibit nitric oxide synthase activity. The protein may be localized to the mitochondria. Alternative splicing resulting in multiple transcript variants. [provided by RefSeq, Dec 2014] (NCBI Entrez Gene Database, 23564)
Link: https://ncbi.nlm.nih.gov/gene/23564
Set type: gene perturbation
Association: gene-gene associations by differential expression of gene A following perturbation of gene B
Measurement: gene expression by L1000 assay

Increased expression (250):
S100A8, LYZ, TXNDC9, AQP3, QPCT, ECM1, CCL20, TACSTD2, MAL, PPP1R3C, MME, S100A9, KLK11, CSTA, PRKACB, PSCA, PDGFRA, GPNMB, WNT5A, GATA6, SLC44A4, SRGN, S100P, ZNF185, PDZRN3,
KRT13, COX7A2L, COQ8A, GZMA, C7, LCN2, HOXB2, TPM2, CRISP3, ACP3, LTB, CEMIP, MNAT1, DES, ADGRG6, ADAMTS1, COBLL1, PLN, CCL19, RIPK4, PITX1, CD69, CASP4, PITX3, PLAT,
NSDHL, CCL5, SGK1, PRAME, CD2, PPM1H, NQO1, PERP, PRKD1, HBB, DENND2D, FZD6, SH3YL1, MOSPD1, IL1R1, UCP2, S100A14, SNHG32, CXCL9, DEFB1, AMIGO2, TMEM14B, RASGRP1, TCN1, AK4,
GZMK, CYFIP2, ESRP1, MYB, CD9, DCN, SERPINA1, NIBAN1, ATP2A3, NUPR1, WFDC2, ORC4, RTP4, KAT2B, C1orf54, GJB1, RPS27L, FXYD3, S100A12, RHCG, DACH1, IFI27, GNG11, AOX1, MREG,
LY96, RPS5, TIMM9, RPS4Y1, EVI2A, IDO1, STAT1, CRNN, SCNN1A, PSMB9, NPR1, RAB32, KLK12, POLR1D, S100A7, DSP, TDRD12, BHMT, IL7R, ALOX5, PLOD2, TGM1, BLNK, ALCAM, ELF3,
TNFAIP8, LUM, LPAR6, NPHS2, SPOCK1, CSF2RB, DPEP1, JUP, POLE2, ARPP19, DIP2C, COMMD8, GYG1, MFF, GZMB, PXDC1, GPX2, FN1, NUSAP1, TSPAN1, SSX2IP, PHTF2, GMPR, EXPH5, IFI16,
REG1A, TBC1D9, FOXF1, THOC7, AKR1C3, LGALS2, MZT2A, FGFR3, ITGA4, GREM1, CA12, CFI, ADI1, SLC6A8, SPRR3, TCL1A, RGS1, SULT1C2, LEF1, ALDH3A1, RNF167, SINHCAF, DYNLL1, CDC42EP3, PKIG,
IGFBP2, EFEMP1, GTPBP8, TRIM29, DMAC2L, CHMP4A, HSPA1A, TCF21, DIPK1A, TMOD1, PCP4, ZDHHC13, CRYBG1, SLC14A1, ESR1, HPRT1, GLYAT, PRKCQ, RGS2, H2AZ2, MEIS1, PLEKHA5, HDDC2, DCXR, TCAP,
SIRT5, FOLR1, GSTO1, DAXX, ACP5, HLA-DRA, SLC25A46, TRAF5, SP140L, MITF, RDH11, SHROOM2, WWTR1, MB, TM9SF3, TPM4, NOX4, GALNT3, IDH2, BCL2A1, BPHL, CALML3, PSME1, E2F2, AP1M2,
ATP5F1C, MRPL40, PTPRCAP, RGS4, CPB1, CD82, NKX3-1, SP100, FYCO1, PLCB1, SLC3A1, BMI1, PDZK1IP1, CRYM, S100A2, VCAM1, TRIM16, NDRG1, SLC47A1, TMEM243, CYP4B1, DNASE1L3, STK39, PLBD1, GYPC

Decreased expression (250):
HMGCS1, SIRT3, SNAP25, ASS1, NTRK2, CRABP1, SCGB2A2, DCLK1, IRS2, OLFM1, NEFM, LMO3, SLC1A3, MEF2C, GAL, RELB, ITM2A, PADI2, MXRA5, SEC14L1, SLC26A3, SKP2, THBS4, TNC, CNN3,
SYT1, APOD, PTN, DKK2, UCHL1, CBX1, PIP, MFAP2, SFRP4, CD14, ADGRG2, OLFML2A, CYP26B1, IGFBP4, SLC16A1, EGR2, CLU, BMP2, KIF14, MEN1, CALCB, APLP2, NR4A2, CHP1, CDA,
TAOK3, ZNF532, CAV1, PCDH8, RXRA, INHBB, ABHD6, NAP1L2, RGS16, XYLT1, CALCA, SCGB1D2, PRKDC, CYRIA, SYBU, TCF4, PLP1, ABAT, CX3CR1, STMN2, CDO1, OLFML2B, DLK1, SGCG, LYN,
CTSZ, RET, FEZ1, COMP, CHGB, PPFIA1, MEX3D, KIF1B, ZNF331, ATP1A2, PELI1, GAS7, SOX9, TUBB2B, AHCYL1, PRPF4, PDE4B, PCDH17, JAKMIP2, KIF1A, MT1M, FCGBP, TENT5A, TG, MYBPC1,
KRT17, P2RX4, IER5, EREG, GDE1, TNFAIP6, FCGRT, LPCAT1, OGN, KPNB1, CCT5, POLG2, LGI1, RNPS1, AHCYL2, GPATCH8, ABCG2, YWHAH, DTNA, COL4A2, AIM2, ANXA6, OPN3, IGF2BP3, PDPN,
MARCHF6, EMP1, IL17B, TYMP, TENT4A, CPE, ABLIM1, WDR19, GPR37, CCK, HSPA5, PLD3, NELL2, RAB9A, AVIL, NAMPT, NAP1L3, DAPK1, AQP8, CXCR4, ACTB, MGP, PGBD5, HSPB8, GAP43,
ID1, GALNT2, FNBP1, MET, ANOS1, ENTREP1, PER1, SLC35G2, HBP1, SRD5A1, RAB14, PUS7, HMGB1, CSNK1A1, HSD17B2, BEX1, STX4, MAFB, NDUFS6, GNA13, BRINP1, PLAU, NEFH, MICAL2, NKX2-1,
ATP1A3, HSPA9, CTNNA2, ZZEF1, RBM47, NLGN4X, NKX2-2, EFHD1, FRS2, SHC1, ELMO1, THAP9-AS1, TTYH1, PDK4, EDNRB, ARID1A, SPAG9, ANKRD17, TENM3, TAGLN, BMAL1, ARL4A, NR5A2, NLRP2, MSX1,
KRT7, KPNA2, TSC22D2, SIGMAR1, POLR2J4, GLG1, TRIO, ITGAM, NUDT11, AHNAK, PNKP, PER2, ANO1, ATP1A1, CP, SV2B, NAV2, MCOLN1, PCSK1, CSRP3, AQP4, PPP1R16B, FOCAD, SIRPA, ASXL2,
ITGB2, SRSF1, ELL2, HIP1, MEG3, TAC1, ACOT9, MRPS2, CHP2, CTBP1, TSHR, TP53BP2, PFN1, SV2C, VSIG4, BRD2, KRT81, RASL12, ACAD8, F13A1, POLR3G, CAPN15, CCDC88A, ELOVL5, VEGFD
